# Gata3-Mediated Chromatin Reprogramming Breast GSE72141 1

Organism: Homo sapiens
Source: Enrichr library RNAseq Automatic GEO Signatures Human
Set type: genes differentially expressed between conditions of a GEO RNA-seq study

Up-regulated or higher (250):
AASS, ABCA1, ABCC3, ABCG2, ADAMTS1, ADAMTS9, ADARB1, ADGRG6, ADGRL2, AGR2, AHNAK2, AIM2, AK5, AKR1B1, ALCAM, ALDH1A3, AMMECR1, ANK3, ANKRD50, ANXA1, ANXA8, AQP3, AREG, ARHGAP18, ARL6IP5,
ATP13A3, ATP6V0E1, BHLHE40, BST2, CACNA2D1, CACNG7, CARMIL1, CCN3, CD44, CDK17, CHRDL1, CLCN5, CLDN4, CLIC5, COL12A1, COL4A5, CPEB4, CREG1, CRISPLD2, CYSTM1, DAB2IP, DACT2, DAG1, DCLK1, DDX10,
DMBT1, DNAH2, DOCK11, DYRK2, EEF1A2, EEIG1, EIF5A2, ENAH, ENOX1, ENTPD3, EPB41L1, ERMP1, EXOC6B, F11R, FAM174B, FAM20B, FBLIM1, FLNB, FN1, FURIN, GALNT5, GATA2, GATA3, GBP4, GDPD5,
GLRX, GNA15, GNPTAB, GNS, GPRC5A, GPRC5B, GRAMD1B, GRAMD2B, GREB1L, GSTM3, GSTM4, GULP1, HHIP, HIP1, HKDC1, HLA-A, HLA-B, HMCN1, HSD3B1, HTR1D, IFI30, IFIT2, IL17RD, ITGA2, ITGA6,
ITPRID2, ITSN1, JAK1, JUP, KIAA1217, KITLG, KRT18, KRT8, L1CAM, LACC1, LIMA1, LIPA, LMTK2, LOXL1, LRATD2, LRRC61, LUM, LY6E, LYPD6B, MAL2, MAOA, MARCHF3, MATN2, MBOAT7, MCAM,
MELTF, MGAM2, MPZL2, MYH15, MYLK, MYO18A, MYO1E, NAMPT, NAMPTP1, NAV1, NEK7, NELL2, NHSL3, NIPAL1, NUDT4, NUP210, OAT, OCLN, OSTC, OTUD1, PAK2, PAPPA, PARM1, PBX1, PCDH1,
PDE4DIP, PDLIM5, PGCKA1, PHLDB2, PHTF2, PLAT, PLCG1, PLCL1, PLEKHA7, PLOD1, PPARG, PRKCH, PRND, PRNP, PRSS3, PSAP, PSG4, PSG5, PTGES, PTGS2, PTPN22, PTPN3, PTX3, PVR, PYGL,
RAPGEF5, RASSF2, RBM47, RCAN2, RGS4, RGS5, RHOBTB3, RHOJ, RIPOR2, RNF182, RORB, RTKN2, SACK1A, SAMD5, SCG2, SCP2, SDC2, SDC3, SEL1L3, SERPINE1, SGK1, SH3KBP1, SH3TC2, SLC12A8, SLC17A5,
SLC1A4, SLC25A30, SLC39A11, SLC44A1, SLC44A2, SLC7A11, SPAG9, SPNS2, SPOCK1, SSTR2, SYNE1, SYTL4, TACSTD2, TANC1, TARS3, TDG, TEX2, TFEB, TFPI2, TGM2, THSD4, TINAGL1, TLE1, TLR4, TMC5,
TMEM158, TMEM255B, TMEM45B, TMEM51, TNFAIP3, TNFRSF11B, TNIK, TPBG, TPD52L1, TRIM2, TRIM62, TSPAN13, TSPAN14, TUBB2A, TUFT1, TXNRD1, VAT1, VEPH1, VGLL3, VLDLR, VSIR, ZBED10P, ZDHHC9, ZNF114, ZNF365

Down-regulated or lower (250):
CDH11, TRIB2, DAPK1, DYSF, EPB41L4B, NOG, ELK3, LIFR, HMGA1, ARHGAP29, TGFB2, C19orf33, RPS6KA2, SPRY1, TTC9, ARL4C, NPM1, MECOM, PPM1F, KRT81, ETV4, COL27A1, KLF13, H6PD, COL17A1,
SLC7A2, GALNT7, MOCS1, CEMIP, KISS1, CCND1, OSR1, AP2B1, PPP2R3A, NEDD4L, NIBAN1, PCSK9, DPYSL2, EPHB2, PLCE1, FGF5, MSN, NUAK1, HLA-DRA, OTULINL, ETS1, POU2F2, IFI16, CTSC, F2RL1,
PRAG1, CAMK1D, F2RL2, HMGB1, LPXN, BEND7, PAPSS2, EVA1A, NHERF2, SEMA7A, NR3C1, PHACTR2, AFF3, MT1E, CXCR4, RAP2B, HLA-DRB1, DHCR24, FRMD6, PDE1C, SPTLC3, PLXNA1, SYNJ2, WNT7B, PEAR1,
FSTL1, GJA1, CBX5, ROBO4, CCDC69, FLNC, UAP1, PPP2R2C, PHYHD1, LOXL4, LBR, RAB11FIP5, HMGB2, TLE3, AXL, NDRG1, CD24, CPOX, TRIM6, FAM43A, MT2A, MYBL1, SMAD3, TNFRSF21, CDV3,
SLC20A1, ZNF521, SERINC2, SPDEF, AJUBA, NEGR1, AOX1, ZNF395, HMGB3, FAT4, PRICKLE1, MUSK, PTN, OAS2, FOSL1, PRSS23, NEK6, FZD1, INSIG1, LRP1, TMPO, CELF2, STEAP3, IGFBP1, F2R,
PM20D2, MAMLD1, FMNL1, HAS2, GALNT10, SHISA2, DOP1B, PAG1, LAMA3, PLPP3, TNS3, ZNF185, RGMB, SLC38A4, VEGFA, RBMS3, SLCO1B3, COL8A1, LPAR1, CCDC80, GSDME, SSBP3, MAP7D3, NCEH1, ENPP1,
ESAM, ILDR2, CHST11, NNMT, FST, GGT5, CPED1, OGFRL1, NT5E, VIPR1, MARCKSL1, LOX, G0S2, NR3C2, LASP1, OTUB2, CAV1, ANKS6, GPSM3, GATA6, GLIPR1, PNMA2, GALNT18, GPR68, SIGIRR,
SLC25A37, TLN1, IGFBP3, SCN5A, FAT3, MICAL2, STMN1, PTK7, ARSJ, INSYN2B, ABL1, CDH4, IRS1, ATP10A, NR2F1, EDN1, ZNF618, SOX4, CDC20, NRK, CHML, CD82, INHBB, TUBA1A, RP1-152L7.5,
FOXP4, TNFRSF1A, CAPRIN2, CD40, CITED2, ZMIZ1, AR, QSOX1, ADAMTS12, IPO5, ARHGDIB, CAMK2D, BNIP3L, EHF, CIITA, PLAU, SUSD5, VIM, MT1X, UHRF1, DENND2A, NSD2, DNMT3B, ZEB1, GINS4,
ANXA5, PLAC8, DBN1, ROBO1, FOXN3, CLMP, SOCS2, IGFBP7, ADGRF5, RFTN1, ANOS1, HMGA2, ERBIN, FOSL2, SEMA3C, CCBE1, CD74, ZNF22, LGR4, SIX1, KCTD12, TRIM8, CST3, ARHGAP24, ADRB2

Study: GSE72141
